Set: Bestatin (hydrochloride)_NCI-H23
Species: Homo sapiens
Database: Harmonizome dataset Tahoe Therapeutics Tahoe 100M Perturbation Atlas
Description: Bestatin (hydrochloride) perturbation in NCI-H23 cell line (Tahoe Therapeutics)
Set type: drug perturbation
Association: gene-drug perturbation associations by differential expression of gene following drug perturbation
Measurement: gene expression by RNA-seq

Increased expression (100):
HSP90AB1, TFPI2, TXNRD1, KPNA4, PHLDA1, NPM1, HNRNPA2B1, ITGB1, PABPC1, CSDE1, TRIP12, PLEC, SMURF2, MARCHF4, HIVEP2, HSPD1, ELL2, DDX5, CTTNBP2NL, PCBP2, SMAD3, BZW1, ANXA5, MAGEA4, NFAT5,
ETS1, CALM2, RB1CC1, PTPN11, TPM3, ANO6, CLTC, SAMD4A, GNAI3, RUSC2, POLR2B, PGK1, OGA, YWHAZ, MYPN, PKM, ACTR2, KRT18, STAT1, TM4SF1, SFPQ, IPO7, YWHAE, TJP1, PPM1L,
NCAPD2, DST, TUBA1C, DCBLD2, UBC, TRIO, RASAL2, SLC4A7, SNRNP200, EIF4B, EEF2, CLDN1, MYL12B, STK4, IPO5, MSH6, LDHA, USP9X, KLF7, MCL1, IGF2BP3, FKBP4, CUL3, KCNQ5, SEPTIN9,
DOCK3, CCND1, ARF3, ATP5F1A, SMARCC1, PPP3CA, CAPRIN2, AHNAK, SQSTM1, CAPRIN1, EIF4G2, ADAM17, CCT4, YWHAG, PTGES3, EZR, HSPH1, SSR1, CTNNB1, HNRNPH1, PCNX1, LARP4, ZYX, SF3B1, MACF1

Decreased expression (100):
- GAPDH (glyceraldehyde-3-phosphate dehydrogenase)
- AKAP12 (A-kinase anchoring protein 12)
- TMSB10 (thymosin beta 10)
- ITPR2 (inositol 1,4,5-trisphosphate receptor type 2)
- PDE4D (phosphodiesterase 4D)
- TANC2 (tetratricopeptide repeat, ankyrin repeat and coiled-coil containing 2)
- RPS3 (ribosomal protein S3)
- RPS27 (ribosomal protein S27)
- AFF3 (ALF transcription elongation factor 3)
- MTHFD1L (methylenetetrahydrofolate dehydrogenase (NADP+ dependent) 1 like)
- SLC2A3 (solute carrier family 2 member 3)
- RPS6 (ribosomal protein S6)
- RPS21 (ribosomal protein S21)
- ERO1A (endoplasmic reticulum oxidoreductase 1 alpha)
- RPL37 (ribosomal protein L37)
- MT2A (metallothionein 2A)
- RPS29 (ribosomal protein S29)
- RAD51B (RAD51 paralog B)
- PTMA (prothymosin alpha)
- RPS8 (ribosomal protein S8)
- RPS12 (ribosomal protein S12)
- RPL34 (ribosomal protein L34)
- LOC102724023 (glutamine amidotransferase class 1 domain containing 3B)
- GBE1 (1,4-alpha-glucan branching enzyme 1)
- RPS19 (ribosomal protein S19)
- RPL35A (ribosomal protein L35a)
- KDM2A (lysine demethylase 2A)
- SCD (stearoyl-CoA desaturase)
- RPL37A (ribosomal protein L37a)
- ATRX (ATRX chromatin remodeler)
- ZCCHC7 (zinc finger CCHC-type containing 7)
- VIM (vimentin)
- THSD4 (thrombospondin type 1 domain containing 4)
- RPL23 (ribosomal protein L23)
- RPL11 (ribosomal protein L11)
- RPLP1 (ribosomal protein lateral stalk subunit P1)
- RPL36 (ribosomal protein L36)
- BASP1 (brain abundant membrane attached signal protein 1)
- RERE (arginine-glutamic acid dipeptide repeats)
- TAS2R14 (taste 2 receptor member 14)
- SHANK2 (SH3 and multiple ankyrin repeat domains 2)
- WSB1 (WD repeat and SOCS box containing 1)
- RPL26 (ribosomal protein L26)
- PDE10A (phosphodiesterase 10A)
- PFN1 (profilin 1)
- PHF21A (PHD finger protein 21A)
- MARCKS (myristoylated alanine rich protein kinase C substrate)
- LUC7L3 (LUC7 like 3 pre-mRNA splicing factor)
- RBM39 (RNA binding motif protein 39)
- ASH1L (ASH1 like histone lysine methyltransferase)
- KCNMA1 (potassium calcium-activated channel subfamily M alpha 1)
- ZMYND8 (zinc finger MYND-type containing 8)
- RPL8 (ribosomal protein L8)
- VMP1 (vacuole membrane protein 1)
- YBX3 (Y-box binding protein 3)
- DDX17 (DEAD-box helicase 17)
- CUX1 (cut like homeobox 1)
- PITPNC1 (phosphatidylinositol transfer protein cytoplasmic 1)
- RPS25 (ribosomal protein S25)
- RPL27 (ribosomal protein L27)
- RPS14 (ribosomal protein S14)
- HLA-B (major histocompatibility complex, class I, B)
- DENND5B (DENN domain containing 5B)
- FBXO11 (F-box protein 11)
- RPL35 (ribosomal protein L35)
- RPLP2 (ribosomal protein lateral stalk subunit P2)
- WWOX (WW domain containing oxidoreductase)
- ZNF638 (zinc finger protein 638)
- AP1S3 (adaptor related protein complex 1 subunit sigma 3)
- RPS24 (ribosomal protein S24)
- ZBTB20 (zinc finger and BTB domain containing 20)
- HSP90B1 (heat shock protein 90 beta family member 1)
- RPS10 (ribosomal protein S10)
- RPL28 (ribosomal protein L28)
- EHBP1 (EH domain binding protein 1)
- FTL (ferritin light chain)
- RNF213 (ring finger protein 213)
- CHD1L (chromodomain helicase DNA binding protein 1 like)
- S100A10 (S100 calcium binding protein A10)
- PHF20 (PHD finger protein 20)
- RYR3 (ryanodine receptor 3)
- KMT2A (lysine methyltransferase 2A)
- ANKRD11 (ankyrin repeat domain 11)
- ARPC2 (actin related protein 2/3 complex subunit 2)
- TPM2 (tropomyosin 2)
- YWHAB (tyrosine 3-monooxygenase/tryptophan 5-monooxygenase activation protein beta)
- CSGALNACT1 (chondroitin sulfate N-acetylgalactosaminyltransferase 1)
- EIF4G3 (eukaryotic translation initiation factor 4 gamma 3)
- EGFR (epidermal growth factor receptor)
- AGAP1 (ArfGAP with GTPase domain, ankyrin repeat and PH domain 1)
- SSH2 (slingshot protein phosphatase 2)
- DCUN1D4 (defective in cullin neddylation 1 domain containing 4)
- ASAP1 (ArfGAP with SH3 domain, ankyrin repeat and PH domain 1)
- RPL19 (ribosomal protein L19)
- NHS (NHS actin remodeling regulator)
- SETD5 (SET domain containing 5)
- RPS4X (ribosomal protein S4 X-linked)
- GPATCH2L (G-patch domain containing 2 like)
- EPAS1 (endothelial PAS domain protein 1)
- SLC25A37 (solute carrier family 25 member 37)
